Organism: Homo sapiens
Source: Enrichr library Gene Perturbations from GEO
Set type: genes differentially expressed after knockdown, knockout, mutation or overexpression of the named gene
Resource: http://www.ncbi.nlm.nih.gov/geo/

Up-regulated or higher (254):
RGCC, LYPD3, UPK1A, SERHL2, SOX9, ALDH4A1, TMEM132A, TFF3, VWA1, NDRG1, THBD, RABAC1, ULBP2, CYP1B1, BCAM, BCL6, PAPSS2, LIMCH1, PKM, ETV5, PTPRU, DUSP4, KLF4, FADS2, AKT1,
LIMA1, CEACAM6, RNASET2, TM7SF2, ATP1B1, ACADVL, GALNT10, NQO1, NUCB1, CRLF1, TIMP1, THEM6, ANXA6, ABCC3, ST8SIA4, BSCL2, PCSK1N, PPDPF, PRPS1, MVD, PLEKHB1, TSPAN1, LSR, CHST11, SPTBN2,
MXRA7, MGAT4A, TFPT, GBF1, EPHX1, UROS, S100A14, LMBRD1, MIA3, DDIT4, SCCPDH, LRP10, LGALS3, PLPPR2, ATP6V0E2, CAMK2N1, PCDH8, SDCBP, CYP1A1, ASPH, PPP1R3C, AGAP1, TNFRSF21, SCAMP4, NUDT4,
ZNF365, CLN3, DCXR, SREBF1, CRIP2, SEPTIN10, DAB2, OPN3, AKR1B10, IL1R1, SLC52A2, PDE8A, NR2F2, CST3, RAB5C, PCDHGA3, BACE2, GRAMD2B, AKR1C2, DUSP6, CORO1B, GRINA, TPK1, B3GALT4, ST6GALNAC2,
WIPI1, TCEA2, BMPR1B, P4HA2, EGLN3, ANKMY2, SAT1, ARHGDIA, CEACAM5, ANGPTL4, RRAGD, SLC12A2, SLC9A7, EDN1, FGF13, LMO3, TIMP3, PLPP2, VEGFB, RNF208, SLC25A1, SCD, TM9SF1, MUC1, PARM1,
MPZL2, GPC4, FXYD3, ATP6V0A4, ATP2A3, KCNN4, HSPA2, GUCY1A1, ATOX1, GPX3, DUSP1, GDPD3, SGPP1, PDE4B, GNAI2, CAPN5, RPS27L, INSIG1, KDELR1, MYO1D, ITGB4, PGAP6, AGR2, PCDHGA9, ZFP36L2,
AQP3, APOBEC3B, HOPX, ENO2, METRN, UCP2, CA8, ITGB6, CD63, FAM174B, APH1B, CALR, BAMBI, CEMIP, TMC6, S100A6, VIPR1, CADPS2, SH3GLB2, VASP, ABCG1, ALDOC, PACS1, GDF15, PTPRE,
SASH1, UPK2, CIB1, CSGALNACT1, RPRM, HOXC6, LY6E, LOC100509764, EPAS1, CAPN1, NEU1, LAD1, NEO1, PTGER4, CALM3, NHERF2, GALNT12, UPK3B, ZDHHC4, TENT5C, KCNE4, FBP1, DHRS7B, HILPDA, CXCR4,
PLK2, TNNT1, RFTN1, IGFBP2, FASN, BCL3, VTCN1, ERBB2, FKBP11, C1orf115, QPRT, CXCL8, NPC2, SLC1A5, SPAG4, CXADR, MALL, GUCY1B1, GALNT6, PTOV1, PNRC1, BCL2L1, CAST, WBP2, NME4,
NIBAN1, ZDHHC24, IGFBP4, SLC2A10, CLU, LOXL1, DRAM1, SLC9A6, OAT, CKMT1A, TNFRSF11B, MAOA, FADS1, KRT81, MYO18A, PHLDA1, HSD17B11, LRP5, APLP1, ARNT2, LAMB2, CRISP3, GLUD2, DBNDD2, ALDH3B2,
GABBR2, S100P, HIGD2A, CREB3L2

Down-regulated or lower (346):
TMED5 TRMT61B ZNF652 ATR INPP5F FHL2 MAGOH SLC26A2 NEK7 CCNL1 NHERF1 SIAH2 NMRK1 TPTE RPAP3 ZFAND1 PUS1 MYNN SLC7A5 DSG2 BRWD1 EOGT STAG2 TIA1 PUM3
ZMYM4 TUBB6 LRIG1 TOP2A RAB31 RRP15 DDX21 FAIM ZNF267 ADAM9 NRCAM ATAD2B CAP2 XPOT RIGI ZCCHC2 PPID MELK LPGAT1 SEC24B SNRPE ZNF91 FKTN MYB POLI
GSTM3 BUB1B VPS4B CPOX JAK2 EIF4E SPIN1 IFI44L ICE1 CALB2 FZD6 RAP2C CELSR2 RANBP6 SS18 PLA2G12A WDR3 UPF3B MMD CEBPZ ABCE1 AASDHPPT PALLD ZMYM1 WIPF1
EIF1AX FTO MTREX RHOBTB3 KLF10 AOPEP MATN2 CALCR ZNF430 SSB RRN3 FASTKD1 LAP3 HIRA IRS1 MBNL2 NPY1R IFI27 CETN3 CHN1 RRN3P2 PSPH NAA15 TIPARP PRSS23
ISG15 ELOVL2 BARD1 TCN1 IFI44 TPD52L1 CHD1 ZNF84 UFM1 TM4SF1 ASS1 SEH1L HERC6 SACS TSEN2 UTP14A RSBN1 CBR4 NUPR1 GAR1 MYBL1 CLIC3 ITPRID2 UBE2E1 CENPE
CHMP5 OSBPL8 IFI6 PGR AREG LRPPRC COL9A3 RBBP8 NRIP1 THUMPD1 RMC1 PMAIP1 ZNF107 USP1 PRKD3 UBA5 JMJD1C PPP1CB CASP6 NUP43 BMERB1 DBF4 IFT57 MSMB RMND1
AGPAT5 MARCHF7 DNAJB14 SOX3 DYNLT3 UBL3 STK26 MSH2 TFPI2 USP25 NOL11 CCN5 OAS1 SLC6A14 PTBP2 ZNF273 MAP4K3 DCPH1 HSPA4L KATNBL1 PRPF38B KRR1 RAD51AP1 GNL2 NAA50
ZZZ3 RBM15 DNAJC2 EIF2AK2 MTCL1 MPDZ CCT6A RNF138 ADIPOR2 NREP ARMCX5 ECT2 PRMT3 HSPB8 CDV3 MPHOSPH8 TAF2 MORC3 DTL TOPBP1 ACTR6 BMI1 TMA16 ELOVL6 LAMB1
MAD2L1 MTERF3 HERC2P9 ASCL1 PRELID3B SCAF8 KIF5C WWP1 SERPINA3 ERBIN DLEU2 GET1 FLNB GULP1 TMPRSS3 FUBP3 RAP1A AGL IFITM1 PIK3C2A SINHCAF MRPL19 KCNK15 ATP8B1 ANXA3
CTR9 TSPYL5 LTN1 PRKAR2B ERI2 SGK3 RLIG1 IFIT5 HMGB2 PLSCR1 NARS1 CCDC59 PEG10 XPO1 STAT1 LRRC40 IFRD1 PLOD2 NOL8 SETMAR ZNF146 ZNF268 RMI1 CAV1 IFIH1
NUP107 SLC7A2 FBXO5 CYP26B1 MED17 SPANXB1 UBA3 HAUS3 RPRD1A XK IFIT1 GFRA1 AIRIM GREB1 DAAM1 MGP NCAPG AMIGO2 SMARCA5 INTS8 IRF7 TTK EGR3 TRAK2 MOCOS
SMC6 TASOR2 ZNF43 AMMECR1 FABP5 LIN7C LOC100506935 TOP2B C2CD5 ZBTB10 FMR1 HSPA13 NETO2 HLTF EFEMP1 SLBP SMAD7 CAMSAP2 SP110 THAP9-AS1 ZBTB11 EIF2S3 PDZK1 OSBPL9 NOC3L
METAP1 GPC5 MYC ARMCX1 ARHGAP29 ID2 RAD21 EMC2 WDR43 KCTD3 FAM216A ASPM STIL GPER1 U2SURP ZNF140 STXBP3 PTGES SKIC3 IGF1R SLC19A2 POLD2 SLC25A24 ADD3 AIMP1
BST2 CDC20 FNBP1L CDKN1B PAXBP1 PPP2R3C SP3 H2AJ USP16 DDX60 BCLAF1 ATF1 EFHD1 ZNG1F DCK DEPDC1 LARP4 PAK1IP1 RASGRP1 NEK4 MTIF2

Set: ERBB2 OE human GSE3542 sample 191
Study: GSE3542
